CA-66-YB17_10uM
Homo sapiens, Harmonizome dataset NIBR DRUG-seq U2OS MoA Box Gene Expression Profiles

Dose=10uM, Flecainide, Nav1.5 (Cardiac/SkMII) Sodium Channel Blockers targeting SCN5A (Novartis, 3356)

Link: https://pubchem.ncbi.nlm.nih.gov/compound/3356
Set type: drug perturbation
Association: gene-drug perturbation associations by differential expression of gene following drug perturbation
Measurement: gene expression by RNA-seq

Increased expression (264):
MMP9, ATP6V0B, KISS1, TGM2, TIMP1, HMGA1, TNIP1, HRNR, PSMD2, RPLP2, SIGLEC15, ID3, PLAUR, SAA2, FKBP1A, SPCS1, LAMC2, FOXD1, ITGB5, CTSB, IL32, SCG5, PFN1, TM4SF1, ESM1,
SPHK1, ARPC1B, MT2A, CXCL8, IL1A, RANGAP1, SRMS, EIF3C, LINC02762, HGS, CD59, SERPINA1, IL4I1, BOP1, ITPA, ALPL, SSR3, SNU13, MFSD2B, CTSS, ROBO4, PRR9, CSNK1E, MMP1, SELENOM,
SHC1, MVP, GSTO1, TRAF1, SMAGP, RELB, AUP1, ETV4, PLEC, MYDGF, DDX41, SDC4, RHOC, EFHD2, C3, NEDD4L, PSMG3, CD82, ARHGAP22, CSF2, TMEM205, TIE1, SOD2, SAA2-SAA4, PFDN2,
CCL3, SLC25A37, EIF5AL1, SEMA7A, DUS1L, BIRC3, CD44, TMEM208, IL24, TRAP1, MAPKAPK3, ETNK2, MT1H, PDZK1IP1, SEC61A1, CLTB, BIK, SHISA5, TMEM147, FOSL1, MYEOV, ANTXR2, NME1, PPIF, SPNS1,
MGAT5, PLCD4, IER3, NLRP3, PPP1R15A, SYTL3, IMP4, HLA-E, ITGA2, KCNMA1, FXYD5, PLAU, MAP2K3, TMEM158, GUK1, NDUFAF8, IPO4, IL1B, SLAMF9, MTCH1, MYH16, NFKB2, IRAK1, SQSTM1, RFTN1,
PI3, KLHL21, TMEM132A, SLC52A2, IL33R, EIF4EBP1, OSBP2, MMP3, CBARP, OAF, PRELID1, CTPS1, ATP5MC1, SH3BGRL3, RNASEK, NFKBIE, ID1, DCTD, RPS19BP1, HDAC9, CYP1A1, CLDN1, AREG, NFKBIA, PPP1R14B,
PSMB7, CIB1, TMOD1, CAPN2, OPTN, CASP4, MMP13, GRAMD1B, TPD52L2, MAFF, PHC2, LAMB3, TNFAIP3, AP2S1, G0S2, VPS25, GMFG, TSPAN4, ZBED2, FOXO1, ENG, CXCL3, FAU, GPR176, MGLL,
RPL18A, ZC3H12A, COL13A1, EEF1AKMT4, PES1, RHOG, TPM2, REEP5, GLRX, RPS21, PPP1R18, STX1A, CD3D, PDE4DIP, CLIC1, LETM2, UPP1, NPDC1, ADGRE1, CLEC11A, BCL2A1, ERRFI1, AGTRAP, RRP7A, MCRIP1,
MRPL41, EIF3G, NOP10, NAA10, TIMM13, TSPAN5, ZDHHC5, HDAC5, MMP10, TOMM34, MAP7D1, AGO2, LTB, ZNF593, VGF, MDH2, AMPD2, WWC1, VEGFC, CD83, PPAN-P2RY11, CLMB, IL7R, AVPI1, SLC25A19,
ARPC2, KRT15, PTRH1, SH2D5, FMNL1, PRDX5, CCND3, UBC, SERINC3, CCDC69, YRDC, TMEM109, IFITM3, FBXW5, WDR46, ISG20, RELT, SPRR2D, MT1X, LAMA1, KCNG1, PSMD8, TSPO, WDR45, P4HB,
ZNHIT1, CTTN, PPY, AMDHD2, DMAC1, PRAF2, HLA-A, IRAK2, KRTAP2-3, RACK1, NPM3, MRPL12, KIFC3, OSCAR

Decreased expression (248):
TMSB4X, KRT17, TPM1, CRYAB, MAGED1, MDK, CLPTM1L, PDLIM1, CPA4, PCLO, CLU, HSPB1, S100A10, MARCKSL1, FHL2, SPARC, TAGLN, SSC4D, KRT80, ALOX5, GADD45B, COL1A1, CXCL14, LOXL4, LMCD1,
HAPLN1, FXYD6-FXYD2, EDN2, CRLF1, REXO2, TMEM37, RAB11FIP4, METRNL, SOX4, MMP24, LOXL1, FSTL1, GSTM4, FOXS1, SDC2, RHOBTB3, STMN1, MYL9, LRRC37B, KRT81, GSN, LAMA5, GNAS, CALB2, MPC2,
TPT1, ACKR3, C1QTNF12, AP1M2, FOLR2, IFI30, GXYLT2, DNAJB2, TUBB, GLS2, SNAPC1, RAB7B, PDXK, TUFT1, NANOS1, WNT11, ASS1, RHOB, MYL6, C1orf198, UCP2, PKIB, FTL, HCFC1R1, CRABP2,
BMP4, HSD17B8, AOPEP, PCLAF, CARD10, PSD3, NAXE, FDFT1, SMPDL3B, FBXO2, NUPR1, IGFBP5, MAP1B, TNNT2, HR, FDXR, SEMA3B, FOXO6, KRT75, SOCS1, SDK1, RAP2B, PHGDH, SMIM29, ERG28,
PAFAH1B3, CNN1, C11orf71, MAB21L4, MN1, ENAH, ECH1, AKIP1, DKK3, C1QTNF2, TP53INP1, C19orf33, SPTAN1, MFAP2, CNN3, RBP1, SLC12A7, SYNGR1, GAMT, FADS2, TRIM16, NEURL1B, TCP11L1, TK1, TNNI3,
NXN, DYSF, CSTB, CADM3, BIRC7, CAVIN1, PLCD1, NPPB, SH3BGRL, SYNPO, NPC2, ARSI, PRICKLE1, FLOT1, GPNMB, PARD6G, COL16A1, SYTL1, CLIC3, CNPY4, INKA2, TMEM255A, GLIPR2, PMEPA1, NCOR1,
KIAA1671, RPL11, APLP1, DDB2, GALNT17, TUBB2B, SCX, CLDN4, PDLIM2, ATRX, CWC27, FKBP9, RPS27L, RBFOX2, KCNMB4, GP6, TEAD2, IMPA2, PRAME, TXNRD2, BEST1, PFDN1, MAGED2, TINAGL1, DCHS2,
ANXA10, TYMS, AKR7A2, CXCL16, HTR1D, GLYAT, MUC3B, LZTS1, CD70, KIF3C, MAGEF1, ZNF283, SLC44A2, KRT8, LCK, TP53I11, FKBP1B, NCK2, VAMP5, GUCY1A2, ZNF260, SUMO2, CXXC5, TOP2B, FBXW8,
PLEKHG4B, ZCCHC24, NME4, RCAN3, CPA5, MMP23B, GOLGA4, F2R, SERPINE1, CHD9, CBX1, CGB8, TRIB2, TIMP3, TNNT1, EDIL3, RTL8A, KIF20B, PLCE1, SDC1, SDC3, EVL, CALM1, KLHL4, KRT14,
SHOC1, HSPB2, RNF187, KRT10, FSCN1, GPX1, SCD, MBD5, SETX, COMMD2, MTUS1, SMOX, LDLRAD4, RGMA, NONO, PKP4, GLIS2, UBL4A, ARF5, SEPTIN3, SERPINH1, NPTN, NREP
